Organism: Homo sapiens
Source: Harmonizome dataset Carcinogenome Chemical Perturbation Carcinogenicity Signatures
Set type: small molecule perturbation
Association: gene-small molecule perturbation associations by differential expression of gene following small molecule perturbation
Measurement: gene expression by L1000 assay

Increased expression (44):
- STIMATE (STIM activating enhancer)
- UBQLN2 (ubiquilin 2)
- SQOR (sulfide quinone oxidoreductase)
- PLS1 (plastin 1)
- HOXA10 (homeobox A10)
- ABCC5 (ATP binding cassette subfamily C member 5)
- PAF1 (PAF1 component of Paf1/RNA polymerase II complex)
- NUDT9 (nudix hydrolase 9)
- NMU (neuromedin U)
- CCDC85B (coiled-coil domain containing 85B)
- DYNLT3 (dynein light chain Tctex-type 3)
- CYCS (cytochrome c, somatic)
- COQ8A (coenzyme Q8A)
- FZD7 (frizzled class receptor 7)
- CCL2 (C-C motif chemokine ligand 2)
- VGLL4 (vestigial like family member 4)
- TIAM1 (TIAM Rac1 associated GEF 1)
- PIH1D1 (PIH1 domain containing 1)
- H2BC12 (H2B clustered histone 12)
- PLSCR3 (phospholipid scramblase 3)
- GAD1 (glutamate decarboxylase 1)
- CEBPD (CCAAT enhancer binding protein delta)
- RAI14 (retinoic acid induced 14)
- DENND2B (DENN domain containing 2B)
- NEK4 (NIMA related kinase 4)
- MAT2B (methionine adenosyltransferase 2 non-catalytic beta subunit)
- SIRT3 (sirtuin 3)
- NSDHL (NAD(P) dependent 3-beta-hydroxysteroid dehydrogenase NSDHL)
- PIK3C2A (phosphatidylinositol-4-phosphate 3-kinase catalytic subunit type 2 alpha)
- LTA4H (leukotriene A4 hydrolase)
- KCNG2 (potassium voltage-gated channel modifier subfamily G member 2)
- LIFR (LIF receptor subunit alpha)
- ITIH3 (inter-alpha-trypsin inhibitor heavy chain 3)
- CST1 (cystatin SN)
- GOLT1B (golgi transport 1B)
- APEX2 (apurinic/apyrimidinic endodeoxyribonuclease 2)
- HAMP (hepcidin antimicrobial peptide)
- ITGAE (integrin subunit alpha E)
- DNAJB9 (DnaJ heat shock protein family (Hsp40) member B9)
- UPF3B (UPF3B regulator of nonsense mediated mRNA decay)
- KRT15 (keratin 15)
- KRT13 (keratin 13)
- SYNDIG1 (synapse differentiation inducing 1)
- TEX10 (testis expressed 10)

Decreased expression (44):
- IARS2 (isoleucyl-tRNA synthetase 2, mitochondrial)
- PECR (peroxisomal trans-2-enoyl-CoA reductase)
- TLCD3A (TLC domain containing 3A)
- VAT1 (vesicle amine transport 1)
- CHMP4B (charged multivesicular body protein 4B)
- DHRS7 (dehydrogenase/reductase 7)
- TRIB3 (tribbles pseudokinase 3)
- GDF15 (growth differentiation factor 15)
- PCNA (proliferating cell nuclear antigen)
- STUB1 (STIP1 homology and U-box containing protein 1)
- MAP7 (microtubule associated protein 7)
- ABL1 (ABL proto-oncogene 1, non-receptor tyrosine kinase)
- PPP2R3C (protein phosphatase 2 regulatory subunit B''gamma)
- TLE1 (TLE family member 1, transcriptional corepressor)
- CDC25B (cell division cycle 25B)
- ZW10 (zw10 kinetochore protein)
- GNAS (GNAS complex locus)
- TSEN2 (tRNA splicing endonuclease subunit 2)
- OXA1L (OXA1L mitochondrial inner membrane insertase)
- SUPV3L1 (Suv3 like RNA helicase)
- NR2F6 (nuclear receptor subfamily 2 group F member 6)
- TYRP1 (tyrosinase related protein 1)
- RBM15B (RNA binding motif protein 15B)
- MTO1 (mitochondrial tRNA translation optimization 1)
- KRT2 (keratin 2)
- GLOD4 (glyoxalase domain containing 4)
- ANKRD10 (ankyrin repeat domain 10)
- LGALS1 (galectin 1)
- ACVR2A (activin A receptor type 2A)
- CD58 (CD58 molecule)
- CD207 (CD207 molecule)
- SLC4A2 (solute carrier family 4 member 2)
- LORICRIN (loricrin cornified envelope precursor protein)
- PNOC (prepronociceptin)
- SENP6 (SUMO specific peptidase 6)
- ACLY (ATP citrate lyase)
- TANC2 (tetratricopeptide repeat, ankyrin repeat and coiled-coil containing 2)
- ZBTB24 (zinc finger and BTB domain containing 24)
- WASHC5 (WASH complex subunit 5)
- SOCS4 (suppressor of cytokine signaling 4)
- CHEK1 (checkpoint kinase 1)
- RPS6KC1 (ribosomal protein S6 kinase C1)
- CAPN15 (calpain 15)
- KRT1 (keratin 1)

Set: CRCGN011_HEPG2_24H:J12
2,4,5-trimethylaniline 0.67 um perturbation at 24 h in HEPG2 (Carcinogenome)
